xylazine
Homo sapiens, DSigDB

Evidence: expression signature from Connectivity Map microarrays

Up in HL60 cells (1):
APP

Down in MCF7 cells (1):
AP1S1

Up in MCF7 cells (1):
- TRMT2B (tRNA methyltransferase 2B)

Down in PC3 cells (3):
HIRA, RAD23B, RCC1

Up in PC3 cells (1):
APP
